Organism: Homo sapiens
Source: Harmonizome dataset LINCS L1000 CMAP CRISPR Knockout Consensus Signatures
Set type: gene perturbation
Association: gene-gene associations by differential expression of gene A following perturbation of gene B
Measurement: gene expression by L1000 assay

Increased expression (250):
TIMM22, ASS1, HSPA1A, CHAC1, CXCL8, H2AC6, WDR7, LTF, PITX3, SLPI, H2BC12, EGR1, H1-2, BAMBI, PRKAR2B, SERPINB2, CYP1B1, MAL, RND3, MT1X, ISG15, GADD45A, IFI6, SNHG32, ATF3,
INHBA, MT1G, H2BC5, LCN2, HTRA1, MLF1, S100A9, IFIT1, DDIT3, UCHL1, NUPR1, RGS2, PLAAT3, FTH1, CCL20, NEU1, POLDIP2, TNNT1, TCL1A, PLK2, ASPN, PEG10, UBE2L6, HSPA6, MT1E,
STC2, LYRM4, CDKN1A, ANXA3, GABRP, CYBRD1, RPS4Y1, SH3BGR, TIPARP, TM4SF1, RGS10, AKAP9, GNAS, BBLN, CFB, GULP1, LRRN3, AAMDC, RGS4, BIK, PTP4A1, GPRC5A, MT1F, FKBP11, RBM34,
SUGCT, AK1, CRYAB, EVI2A, PLAAT4, NCF1C, POSTN, ISG20, HDAC9, RELB, ZIC1, HSPH1, VTCN1, MAFB, CXCL2, TP53I3, GOLT1B, MRPS16, ARMCX1, ATP5MJ, NT5E, MT1H, TUBB2A, VNN1, PROM1,
DEFB1, TNNC1, SURF1, POLR2D, CCN2, TMEM140, ATP6V1F, INHBB, CD55, DNAJB2, TNFRSF12A, EIF1AY, MT1HL1, RABAC1, DEPP1, NUDT9, CTSD, SCGB2A1, SLC4A4, ZNHIT1, CLDN7, DEF8, EDN1, TSPO, FIS1,
LOX, VEGFA, CLEC11A, DDX3Y, BUD31, MAP9, TSPAN1, CMAHP, OSBPL1A, RPS27L, CEBPG, CEBPB, TIMM8B, C1orf54, SLC6A14, LRRC15, THBS2, EFNA1, COL11A1, RTN2, SAT1, SLC1A1, MVP, ASNS, HMOX1,
MAP1LC3B, SCPEP1, UBXN1, UROD, TXNL1, SERPINB8, CD19, IRF7, PDCD10, MT1M, POLR2G, TAF10, LRRC17, THBS1, BEX4, CYB5R1, SLN, PPP1R15A, NDUFS8, BANK1, MEG3, COCH, ALDH3B1, GADD45B, CLTB,
TFRC, TNIP1, MYH10, DNMT3A, ANXA1, NDUFB5, HMGCL, ADAMTS5, BPHL, EGFL6, KLHL24, DNAJB1, IFT20, PLOD2, MUC5AC, PENK, TSPAN8, ID3, BET1, OPTN, GPX1, FXR1, CRIPT, DCN, SARS1,
SERPINH1, PI3, TMBIM1, CXCL3, PSMA5, SGCE, SSR3, NPY, CD9, PDE4DIP, GPX7, EHD1, MZB1, CD52, TRAPPC6A, PECR, NSG1, FOS, DOK5, POLR2L, NPC2, LIF, CKM, ATP6V0B, NPEPL1,
S100A14, CCNA2, TXNL4A, NSA2, ATF4, PRSS23, CAPN3, DNAJC2, SEC11A, FST, IFI44, CIAO2B, CIB1, HSPB1, TFPI2, CPM, ADK, COL9A2, NRIP3, COA3, PMAIP1, ICAM2, RRAS, ICA1, STEAP1

Decreased expression (250):
PTCH1, MAP7, FGFR3, ACSL5, HBB, SMC1A, NDNF, HS2ST1, PRDX2, SRSF1, HELLS, COL4A6, ADCY3, FOXF1, MYH11, SUB1, NUCKS1, CDC42EP4, OLFM1, GPX2, EIF4G1, KANK2, ZDHHC6, IMPA2, AQP1,
STK10, PTPRN2, TSPAN5, KANK1, TBX3, INPP5A, A2M, HPGD, SPRY2, MID1, PRF1, TM9SF3, CYP2B6, NID1, TP63, KIF18B, SELENOP, POLA1, MDFIC, PRKDC, KIF20A, APLP2, TBL1X, DHRS2, TFAP2C,
ACTG2, ACKR1, TXNIP, P4HB, FGFR1, CD40, FRZB, NTRK2, COPS7A, MPZL2, SORL1, ACAT2, SLC37A4, NES, PHACTR2, LYZ, IFI16, LUC7L3, ID4, PBX1, NTS, METRN, DNAJA3, NOTCH2, SERPINE2,
XPO7, DCPH1, PAFAH1B1, ADIRF, TOP2A, PRKAR1A, HYOU1, COL15A1, VWF, HS3ST1, CPA3, INSIG1, RNF38, PSIP1, XIC, SRC, SERPINA1, CCNF, CCDC47, RBPMS, MFHAS1, FOXM1, FERMT1, CLCA1, USP7,
DEFA5, CYB5R2, LMNB1, BCLAF1, PAX6, NFE2L3, WNT5A, LMNB2, SNX7, TNC, HNRNPA2B1, SPARCL1, MAN2A1, EXPH5, PSMD11, GCLC, PCSK1, FANCL, NLGN4X, HNRNPA3, PRC1, NHERF1, PLEK, SDC2, CYFIP1,
DMD, CLU, PER3, SEPTIN10, EPHB2, EMP2, CADM1, PRKD3, BTBD3, UNG, TXLNA, CD200, HOXA10, ALCAM, C1QB, HNRNPR, GPM6A, SFTPC, SLC26A2, PTK2, RAPSN, CGA, QPCT, ECHDC2, CASP1,
GATM, NPM3, NSMAF, MAP3K5, RASIP1, ICMT, RBM38, PPARG, FTO, FZD6, USP12P1, CPE, ANKS1B, GPATCH8, RBBP7, HOPX, RPA1, PUM2, FASN, KIF11, CELSR1, MLEC, CEP55, TMX1, ABHD6,
ITM2A, CHN1, CD320, ZHX2, SUV39H1, MYO5C, KCNMB1, NIBAN1, SEPTIN7, SELENBP1, CREB3L2, SNX1, BEX1, DEFA6, RCAN2, TIMELESS, EIF1AX, MCM3, ACTB, FEM1B, SETD1B, PAXIP1, PTBP1, ITPR1, NPC1,
ITGA6, GRAMD4, VCP, GOLGA8A, TGFBR3, CANX, ADGRG6, CPB1, PRPS2, CPOX, SEC63, FBXO21, GTSE1, TIAM1, TNFSF13B, SNRPA, HGSNAT, FCER1A, BCAP31, C1QA, TUBGCP4, SERINC5, DUSP5, HEATR1, HDAC1,
DPYSL3, RNF43, F13A1, GLTP, TNS1, TNKS, MYLK, MCTP2, CIT, IGFBP4, QTRT2, EDRF1, SCAMP1, ZBTB38, REG3A, GCK, SLC30A1, ADCY9, SLC25A37, SEMA6A, SLC38A1, RNF4, EIF3B, SDC1, INSR

Gene set: KLRG1
killer cell lectin-like receptor subfamily G, member 1. Natural killer (NK) cells are lymphocytes that can mediate lysis of certain tumor cells and virus-infected cells without previous activation. They can also regulate specific humoral and cell-mediated immunity. The protein encoded by this gene belongs to the killer cell lectin-like receptor (KLR) family, which is a group of transmembrane proteins preferentially expressed in NK cells. Studies in mice suggested that the expression of this gene may be regulated by MHC class I molecules. Alternatively spliced transcript variants have been reported, but their full-length natures have not yet been determined. [provided by RefSeq, Jul 2008] (NCBI Entrez Gene Database, 10219)
Link: https://ncbi.nlm.nih.gov/gene/10219
